HSD17B7
Homo sapiens, CM4AI KOLF21J CRISPRi Gene Perturbation Atlas, Harmonizome

Up-regulated genes (252):
FXYD6, NPDC1, GBP2, BPHL, ALKBH8, WFDC3, APMAP, PKIG, NPC1, MX1, TSPAN13, MRC2, MOCS2, SLC35A5, MPV17L, CPAMD8, DHX57, TBC1D8B, MAPKAPK3, SLC2A14, TEC, PTGFRN, COA5, WDR55, FBXW12,
CLCN7, NOL9, TNFRSF12A, FBRS, B3GAT1, NEURL2, MAPK7, ZIK1, CENPL, GMFB, ABHD6, CWF19L1, SP1, MED29, EFL1, ZNF335, ATP6V0A4, ZFHX2, MINDY1, WWC3, WDHD1, CHDH, LRRC58, MTG2, TK1,
EEF1AKMT4, ATP6V1G2, PRUNE2, C1orf115, ASS1, SP110, LTB4R, EML1, BLOC1S3, SKIC8, MLH3, PRSS21, PHLDA3, CEP290, ZNF283, PLK4, GALK1, SULT4A1, COPB2, ELMOD3, TMEM169, ZNF709, ATL3, VPS37B, STARD9,
RGPD2, PPP1R13B, FAM78B, CATSPERB, SEMA3F, MPPED2, ARHGEF10, PIGT, CLSTN2, COL1A2, CLDN20, SCRIB, SPATA2, CELSR1, EDRF1, IKZF4, GSTO2, ACAD10, SCCPDH, STX7, RSPO3, UFC1, SH3BP1, MDM2, SMPDL3A,
RNPEP, LRFN2, CDC50B, CPD, RWDD2B, BANK1, CEP19, C17orf75, NUAK2, PALM3, DRAXIN, MT2A, TPO, DNAJC16, XG, PI4KA, SPIN2A, NEK7, LMO7, CA11, FYB2, TNS3, INPP5D, CLTB, DUSP22,
TCF7, OSCAR, CA5B, ZNF334, PDHB, REEP2, ESD, FIG4, PLSCR1, LRRC2, DCAF17, MMGT1, C1orf210, EXD3, C19orf12, KCNIP4, AHR, NMNAT3, GTPBP3, SULF1, ALKBH1, CYP19A1, TRAF3IP2, JAK2, PRKRIP1,
NKIRAS2, SKI, NRG1, CSRP1, SLC35F4, PCDHA12, ACBD5, SLC15A3, EMSY, PLEKHA7, CHUK, H4C2, CIBAR1, ZNF2, SIVA1, CNKSR3, PARP11, PDE4B, MT1E, ACMSD, GREB1L, CXXC1, FABP7, SEMA6C, EML3,
MTO1, ZNF787, COMMD9, SFXN2, SERHL2, GALNT4, NLGN3, ACAP1, MTMR9, RUNX1, SBSPON, POU2F2, TARBP1, MYH14, CACNA2D4, FPGS, SIRT6, TMLHE, TMEM39B, MAN1C1, DCK, KLHL22, ORC4, IP6K2, KIF26B,
KBTBD12, DDAH2, RFT1, DAPK2, PLEKHG1, CDK5R1, DBF4B, SMYD3, MAN2B2, NEXMIF, ECSIT, P2RY8, NR1H2, ATP6V1A, WRAP73, MYMX, KLLN, CDK16, PEX26, OSTF1, SULF2, ZNF511, PSMB10, ANKRD33B, TBC1D22B,
NUMA1, MTF1, NCKAP5, LMTK1, SCGB3A2, CASP6, TMEM164, PPIP5K1, CACNA1H, TRIM36, ANKRD29, CPLX2, ARNT, ARHGAP45, HELZ2, ADAMTS16, SUPT7L, MYO1H, SLC2A10, VAPB, AFF2, PLXND1, C16orf95, KIAA0930, RWDD2A,
CXorf38, BCL7B
